BRD-A60245366_AS-601245_SKBR3_3_h_1.11_um
Homo sapiens, Harmonizome dataset LINCS L1000 CMAP Signatures of Differentially Expressed Genes for Small Molecules

Set type: small molecule perturbation
Association: gene-small molecule associations by differential expression of gene following small molecule perturbation
Measurement: gene expression by L1000 assay

Increased expression (61):
- 1060P11.3
- ALDH1A2 (aldehyde dehydrogenase 1 family member A2)
- ALOX5AP (arachidonate 5-lipoxygenase activating protein)
- ATP11B (ATPase phospholipid transporting 11B (putative))
- ATP6V0E2 (ATPase H+ transporting V0 subunit e2)
- BCHE (butyrylcholinesterase)
- BTN3A2 (butyrophilin subfamily 3 member A2)
- CAMK1 (calcium/calmodulin dependent protein kinase I)
- CAPG (capping actin protein, gelsolin like)
- CCT2 (chaperonin containing TCP1 subunit 2)
- CD84 (CD84 molecule)
- CHI3L1 (chitinase 3 like 1)
- CHI3L2 (chitinase 3 like 2)
- CHPT1 (choline phosphotransferase 1)
- CKAP4 (cytoskeleton associated protein 4)
- DLK1 (delta like non-canonical Notch ligand 1)
- DPP4 (dipeptidyl peptidase 4)
- ECI2 (enoyl-CoA delta isomerase 2)
- ELOVL5 (ELOVL fatty acid elongase 5)
- ENO2 (enolase 2)
- FLOT1 (flotillin 1)
- GLO1 (glyoxalase I)
- GLUL (glutamate-ammonia ligase)
- GPC3 (glypican 3)
- GSTT1 (glutathione S-transferase theta 1)
- H2AC25 (H2A clustered histone 25)
- HOPX (HOP homeobox)
- IKZF1 (IKAROS family zinc finger 1)
- LIF (LIF interleukin 6 family cytokine)
- LYPD1 (LY6/PLAUR domain containing 1)
- MAOB (monoamine oxidase B)
- MKNK1 (MAPK interacting serine/threonine kinase 1)
- MLEC (malectin)
- MLF1 (myeloid leukemia factor 1)
- MLLT11 (MLLT11 transcription factor 7 cofactor)
- MMP7 (matrix metallopeptidase 7)
- MSX1 (msh homeobox 1)
- NMU (neuromedin U)
- NT5DC2 (5'-nucleotidase domain containing 2)
- PDIA6 (protein disulfide isomerase family A member 6)
- PLAT (plasminogen activator, tissue type)
- POLG2 (DNA polymerase gamma 2, accessory subunit)
- PRAME (PRAME nuclear receptor transcriptional regulator)
- QPCT (glutaminyl-peptide cyclotransferase)
- RAD51C (RAD51 paralog C)
- RASGRP1 (RAS guanyl releasing protein 1)
- RGS2 (regulator of G protein signaling 2)
- SF1 (splicing factor 1)
- SFTPB (surfactant protein B)
- SFTPC (surfactant protein C)
- SLC11A2 (solute carrier family 11 member 2)
- SLC25A36 (solute carrier family 25 member 36)
- SLN (sarcolipin)
- SORT1 (sortilin 1)
- SPINK2 (serine peptidase inhibitor Kazal type 2)
- SPON1 (spondin 1)
- SPON2 (spondin 2)
- TFRC (transferrin receptor)
- TMOD1 (tropomodulin 1)
- TUBB2A (tubulin beta 2A class IIa)
- XIST (X inactive specific transcript)

Decreased expression (88):
ACACB, ADIRF, AKAP12, AKR1C2, ANPEP, APOLD1, ARMCX1, ATP1A2, AURKA, BASP1, CALB1, CAV1, CBR3, CCNB1, CCNF, CD24, CD93, CDCA4, CDKN1A, CDKN1B, CDV3, CFD, CHD7, CLU, CNOT4,
COL10A1, COL11A1, COL14A1, COL15A1, CXCL12, DDX3Y, DHRS2, EIF1AY, ELMO1, FHL2, FSCN1, GAS1, GPM6B, GPRC5A, GPX2, GREM1, HMGCS2, ICAM2, ID1, IGL, KDM5D, KLF4, KMT2A, KYNU, MAPT,
MARCKS, MID1IP1, MME, MMP12, MYH11, NPY1R, OLFM1, OLFML2B, PFDN4, PHYH, PLK1, PLN, PLPP1, PLVAP, PSCA, PTK6, RGS5, RPP38, RPS4Y1, S100P, SEPHS1, SLC31A2, SNAP25, SPINK1, SPP1,
SULF1, TARP, TBC1D31, TFAP2A, TFF1, TGIF1, THBS1, TNS3, TPBG, TRIM29, TUBA4A, ZHX2, ZNF165
